Gene set: CPC007 VCAP 6H-BRD-A89352139-10.0
Species: Homo sapiens
Database: Enrichr library LINCS L1000 Chem Pert
Set type: genes differentially expressed after treatment with a drug or compound
Resource: https://clue.io/

Up-regulated or higher (16):
ANK2, DTX2, HTR3A, IL12A, ITGA2B, KNL1, MARS1, NEUROD6, NPAS2, NRIP3, PRNP, RTN3, TEAD3, ULK2, ZPBP, ZYX

Down-regulated or lower (18):
- CCHCR1 (coiled-coil alpha-helical rod protein 1)
- CD81 (CD81 molecule)
- ERAP1 (endoplasmic reticulum aminopeptidase 1)
- HSD17B12 (hydroxysteroid 17-beta dehydrogenase 12)
- CRELD1 (CRELD disulfide isomerase 1)
- ELK4 (ETS transcription factor ELK4)
- CASKIN2 (CASK interacting protein 2)
- CALCOCO1 (calcium binding and coiled-coil domain 1)
- CA6 (carbonic anhydrase 6)
- CHD3 (chromodomain helicase DNA binding protein 3)
- SLC35F6 (solute carrier family 35 member F6)
- PKP3 (plakophilin 3)
- AOX1 (aldehyde oxidase 1)
- ANKRD12 (ankyrin repeat domain 12)
- CLN3 (CLN3 lysosomal/endosomal transmembrane protein, battenin)
- LINC00588 (long independently transcribed non-coding RNA 588)
- ARAP2 (ArfGAP with RhoGAP domain, ankyrin repeat and PH domain 2)
- TP53BP1 (tumor protein p53 binding protein 1)
